Set: Genes Up-Regulated In HD Vs Control iPSCs Before Differentiation GSE109534
Species: Homo sapiens
Database: Enrichr library HDSigDB Human 2021
Study: GSE109534
Set type: gene signatures collected for Huntington's disease research
Resource: https://www.hdinhd.org/

Genes (65):
- ACSM3 (acyl-CoA synthetase medium chain family member 3)
- ALG10 (ALG10 alpha-1,2-glucosyltransferase)
- ALG10B (ALG10 alpha-1,2-glucosyltransferase B)
- C1RL (complement C1r subcomponent like)
- CACNA1B (calcium voltage-gated channel subunit alpha1 B)
- CDYL (chromodomain Y like)
- COL22A1 (collagen type XXII alpha 1 chain)
- COL5A3 (collagen type V alpha 3 chain)
- COX6B2 (cytochrome c oxidase subunit 6B2)
- CYP27A1 (cytochrome P450 family 27 subfamily A member 1)
- DHTKD1 (dehydrogenase E1 and transketolase domain containing 1)
- DLGAP1 (DLG associated protein 1)
- EHD2 (EH domain containing 2)
- ENPP5 (ectonucleotide pyrophosphatase/phosphodiesterase family member 5)
- FGF11 (fibroblast growth factor 11)
- GABRE (gamma-aminobutyric acid type A receptor subunit epsilon)
- GRIK2 (glutamate ionotropic receptor kainate type subunit 2)
- GXYLT2 (glucoside xylosyltransferase 2)
- HELZ (helicase with zinc finger)
- HERC3 (HECT and RLD domain containing E3 ubiquitin protein ligase 3)
- HLA-DQB1 (major histocompatibility complex, class II, DQ beta 1)
- HLA-DQB2 (major histocompatibility complex, class II, DQ beta 2)
- HMX2 (H6 family homeobox 2)
- IGFBP2 (insulin like growth factor binding protein 2)
- JAK3 (Janus kinase 3)
- KDM5B (lysine demethylase 5B)
- KLHL36 (kelch like family member 36)
- MAF (MAF bZIP transcription factor)
- MOXD1 (monooxygenase DBH like 1)
- MT1X (metallothionein 1X)
- MT2A (metallothionein 2A)
- NANOG (Nanog homeobox)
- NANOGP1 (Nanog homeobox pseudogene 1)
- NANOGP8 (Nanog homeobox retrogene P8)
- NPTX1 (neuronal pentraxin 1)
- NRP2 (neuropilin 2)
- NUDT12 (nudix hydrolase 12)
- OPTN (optineurin)
- PDE4C (phosphodiesterase 4C)
- PHYHIP (phytanoyl-CoA 2-hydroxylase interacting protein)
- PI4K2B (phosphatidylinositol 4-kinase type 2 beta)
- PIK3R5 (phosphoinositide-3-kinase regulatory subunit 5)
- PITPNM3 (PITPNM family member 3)
- PLCG2 (phospholipase C gamma 2)
- POU3F1 (POU class 3 homeobox 1)
- PPFIA3 (PPFI scaffold protein A3)
- PRX (periaxin)
- PYGL (glycogen phosphorylase L)
- RAB3IL1 (RAB3A interacting protein like 1)
- RAD54B (RAD54 homolog B)
- RGS7 (regulator of G protein signaling 7)
- RORA (RAR related orphan receptor A)
- RRAS (RAS related)
- SHISA2 (shisa family member 2)
- SLC17A7 (solute carrier family 17 member 7)
- SLC27A1 (solute carrier family 27 member 1)
- SLC9A7 (solute carrier family 9 member A7)
- SMIM24 (small integral membrane protein 24)
- SSC4D (scavenger receptor cysteine rich family member with 4 domains)
- SYN3 (synapsin III)
- SYT7 (synaptotagmin 7)
- TNNI3 (troponin I3, cardiac type)
- UPK1A (uroplakin 1A)
- ZIC2 (Zic family zinc finger 2)
- ZIC5 (Zic family zinc finger 5)
